Set: Genes Up-Regulated In Expression In Quadriceps Muscle Of HSALR 20B Myotonic Dystrophy Mice (MOE430A Array) GSE14691
Species: Mus musculus
Database: Enrichr library HDSigDB Mouse 2021
Study: GSE14691
Set type: gene signatures collected for Huntington's disease research
Resource: https://www.hdinhd.org/

Genes (493):
Abcb4 Abcg2 Acot10 Acss1 Actr1b Adamtsl5 Aebp2 Ahnak Aig1 Aldh1a7 Alox5ap Anapc1 Angptl2 Ank3 Ankrd10 Ankrd33b Anxa11 Anxa4 Aopep Ap1s2 Ap3b1 App Aqp4 Arhgap24 Arhgef12
Arl6ip5 Armh4 Arpp19 Arpp21 Art5 Asb12 Ash2l Asph Asrgl1 Atf7ip Atg101 Atp1b2 Atp1b4 Atp8a2 Atp9a Azin1 B3gnt2 Bex1 Bgn Blmh Cacfd1 Cacng1 Cadm1 Calm3 Calml4
Calu Camk1d Camk2b Camk2d Capzb Cast Cav3 Ccdc136 Ccdc85a Ccn2 Ccn3 Ccndbp1 Ccnq Ccpg1 Cd276 Cdc42 Cdipt Cdkal1 Cdkl2 Cdkn1a Cenpv Cep19 Cep89 Cetn3 Cfap36
Cflar Chodl Chrna1 Chrnb1 Cited1 Ckap4 Clta Cmbl Cntnap2 Coasy Cog6 Col14a1 Col22a1 Col7a1 Coprs Cox19 Cpd Cpne2 Cpsf1 Crip3 Crym Ctnnbl1 Ctsc Cyb5r3 Dab2
Dapk2 Dbndd2 Dcun1d5 Ddit3 Ddx39a Dedd Dgkz Diaph1 Dicer1 Dis3 Dlgap4 Dmpk Dnaja4 Dnajc18 Dnajc3 Dnajc7 Dph5 Dtna Dusp1 Dusp26 Dusp7 Dynll1 Ebpl Edem1 Eef2k
Eid1 Eif4e Eif4e3 Emc10 Enah Eny2 Eogt Erbb3 Ergic1 Evi2a F2r Fahd1 Fam3c Fbl Fbp2 Fhod3 Fkbp11 Flnc Fntb Fos Foxo3 Frzb Gabbr1 Gadd45b Galnt7
Gca Gga2 Gimap6 Glg1 Gng2 Golga3 Golga4 Gpatch4 Gpc4 Gprc5b Grb14 Grb2 Gys1 H2ac19 H2ac20 H3c13 H4c14 H4c6 Hacd1 Hacd3 Hagh Haus2 Hbp1 Hcfc1r1 Hfe
Hnrnpa1 Hnrnpdl Hr Hs6st2 Hsd3b7 Hspa1l Hspa2 Hspb3 Hspb7 Hspb8 Ice1 Ier3 Iffo1 Ift122 Igbp1 Ighm Il15 Il18 Ino80 Inpp4a Ints6 Irf5 Irx3 Itga5 Itgav
Itgb1 Itgb6 Itpr1 Ivns1abp Jun Kcna7 Kcnc1 Kcnc4 Kcnq5 Kif11 Kif22 Klf5 Klf9 Klhdc3 Lancl1 Lancl2 Ldb3 Leprotl1 Lgals3 Lims1 Lin9 Lmcd1 Lmna Lmo7 Lmod2
Lnx2 Lrp4 Lrrc3b Lrrn1 Ltbp1 Lyrm2 Lztfl1 Macf1 Magix Manf Map1b Map2k3 Map3k7 Map4 Mapkap1 Mapkapk5 Med9 Mef2c Meg3 Metrn Mettl21a Mid1ip1 Mindy1 Minpp1 Mkln1
Mknk2 Mllt11 Mmp2 Mnat1 Mob1b Morc4 Mpp1 Mr1 Mrps12 Mrps34 Mrps35 Mrps5 Mtdh Mtfr1 Mtx2 Mustn1 Mvp Mybph Myh1 Myh3 Myl4 Myo5a Nab2 Napb Nav2
Ncam1 Nectin3 Nes Neu2 Nfatc2 Nfe2l1 Nfic Niban1 Nin Nip7 Nmt2 Noct Nol3 Nop16 Nploc4 Nrbf2 Nsa2 Nsmf Nt5c Nudt16 Nxn Odf2 Oga Opn1mw Ostc
Otub2 Pacsin3 Pak1 Panx1 Parp3 Pcmt1 Pdcd6ip Pde6d Pde8a Pdgfb Pdxdc1 Peg3 Pgs1 Phlda3 Phtf2 Phykpl Pibf1 Pigo Pigq Pigx Pkig Plcb4 Plekha1 Plekho1 Plp2
Polb Polr1d Polr3e Pomp Popdc1 Popdc3 Ppargc1b Ppic Ppm1b Prepl Prkci Prkcq Prkcz Prkg1 Prpf40a Prrc1 Psd3 Psmd4 Psmd5 Pthlh Ptov1 Ptpmt1 Ptpn2 Ptprd Ptx3
Qsox1 Rab11fip5 Rab40b Ramp1 Rassf3 Rbfox2 Reep5 Retreg1 Rhpn2 Rnd3 Rnf114 Rnf115 Rnf123 Rom1 Rpl36al Rps6ka3 Rrad Rras Rrp12 Rusc1 S100a4 Sacs Sap30 Sat1 Sbk1
Schip1 Scube2 Sdc2 Sec31a Sec63 Selenos Septin11 Serpine1 Sesn1 Sf3b2 Sgcg Sgip1 Sh3d19 Shmt1 Sike1 Slc25a17 Slc35d1 Slc35f5 Slc38a3 Slc47a1 Slco5a1 Sln Smc5 Smtnl1 Smyd1
Snap47 Snhg8 Snx6 Socs5 Spa17 Spag7 Spcs2 Speg Spg11 Spsb1 Sptssa Srpk3 Sspn St3gal5 St6galnac4 St8sia5 Stard10 Stau2 Strn4 Sync Syncrip Syne1 Tafa5 Tbc1d1 Tceal3
Tceal5 Tceal8 Tdrp Tead4 Tec Tgfb3 Thbs4 Tiam2 Timm10 Timm17a Tirap Tjap1 Tle1 Tle4 Tln1 Tlr4 Tmbim1 Tmed10 Tmem128 Tmem158 Tmem183a Tmem19 Tmem234 Tmem38b Tmem50b
Tmem62 Tmem71 Tnfrsf12a Tnfrsf19 Tnfrsf21 Tomm20 Tppp3 Tradd Traf3 Trdn Trim35 Trim47 Trim7 Trip4 Tspan13 Tspan17 Ttll1 Tubb6 Tzmp1 Ube2j1 Ube4a Ubfd1 Uchl1 Ucp2 Uso1
Uvrag Vegfd Vma21 Vps37c Wdr13 Wfdc1 Wif1 Wipi1 Wrap73 Wsb2 Wwtr1 Xbp1 Yap1 Yipf7 Zbtb7a Zdhhc4 Zxdc Zyg11b
